Gene list: CPC007 A549 6H-BRD-K67941506-10.0
Species: Homo sapiens
Database: Enrichr library LINCS L1000 Chem Pert
Set type: genes differentially expressed after treatment with a drug or compound
Resource: https://clue.io/

Up-regulated or higher (37):
HDGFL3, ARPC2, CELF2, EZH2, CDV3, GATA3, ALOX5AP, NPBWR2, CA4, CDHR1, ASB4, KXD1, CDH17, AMDHD2, APAF1, MAU2, ITGB4, PMP22, ZXDC, IGFBP6, FEN1, OLFML2B, BRD3OS, EXT1, ZXDB,
KCNK5, ANKRA2, ADAMTS7, APOBR, NOS3, MACIR, EPS8, IL16, ATF7IP, INO80B, CETN3, CCL5

Down-regulated or lower (39):
- ACKR4 (atypical chemokine receptor 4)
- AKR1C3 (aldo-keto reductase family 1 member C3)
- ARHGAP28 (Rho GTPase activating protein 28)
- ARHGAP33 (Rho GTPase activating protein 33)
- CA14 (carbonic anhydrase 14)
- CD7 (CD7 molecule)
- CDKN2D (cyclin dependent kinase inhibitor 2D)
- CLIP1 (CAP-Gly domain containing linker protein 1)
- CYP4A11 (cytochrome P450 family 4 subfamily A member 11)
- DRD1 (dopamine receptor D1)
- ETF1 (eukaryotic translation termination factor 1)
- GNAT1 (G protein subunit alpha transducin 1)
- HBB (hemoglobin subunit beta)
- HTR3A (5-hydroxytryptamine receptor 3A)
- LYSET (lysosomal enzyme trafficking factor)
- OGFOD2 (2-oxoglutarate and iron dependent oxygenase domain containing 2)
- PLSCR2 (phospholipid scramblase 2)
- PLSCR4 (phospholipid scramblase 4)
- PLXNA1 (plexin A1)
- POLR1HASP (POLR1H antisense, pseudogene)
- SLC29A1 (solute carrier family 29 member 1 (Augustine blood group))
- SLC30A10 (solute carrier family 30 member 10)
- SLC38A7 (solute carrier family 38 member 7)
- SRGN (serglycin)
- TLE1 (TLE family member 1, transcriptional corepressor)
- TOP2A (DNA topoisomerase II alpha)
- XBP1 (X-box binding protein 1)
- ZNF821 (zinc finger protein 821)
- ZNF839 (zinc finger protein 839)
- ZNF84 (zinc finger protein 84)
- ZNF93 (zinc finger protein 93)
- ZNHIT1 (zinc finger HIT-type containing 1)
- ZNRF4 (zinc and ring finger 4)
- ZP2 (zona pellucida glycoprotein 2)
- ZPBP (zona pellucida binding protein)
- ZRSR2 (zinc finger CCCH-type, RNA binding motif and serine/arginine rich 2)
- ZSCAN12 (zinc finger and SCAN domain containing 12)
- ZYX (zyxin)
- ZZEF1 (zinc finger ZZ-type and EF-hand domain containing 1)
